Organism: Homo sapiens
Source: Harmonizome dataset LINCS L1000 CMAP Signatures of Differentially Expressed Genes for Small Molecules
Set type: small molecule perturbation
Association: gene-small molecule associations by differential expression of gene following small molecule perturbation
Measurement: gene expression by L1000 assay

Increased expression (33):
- HLA-DMA (major histocompatibility complex, class II, DM alpha)
- H3C10 (H3 clustered histone 10)
- SELENOP (selenoprotein P)
- GPX2 (glutathione peroxidase 2)
- GLUL (glutamate-ammonia ligase)
- ENPP2 (ectonucleotide pyrophosphatase/phosphodiesterase 2)
- TXNIP (thioredoxin interacting protein)
- IRAG2 (inositol 1,4,5-triphosphate receptor associated 2)
- SEL1L3 (SEL1L family member 3)
- 1060P11.3
- FBLN1 (fibulin 1)
- EPHX1 (epoxide hydrolase 1)
- HMOX1 (heme oxygenase 1)
- NDRG1 (N-myc downstream regulated 1)
- ACKR3 (atypical chemokine receptor 3)
- HSPA1A (heat shock protein family A (Hsp70) member 1A)
- ABHD4 (abhydrolase domain containing 4, N-acyl phospholipase B)
- CLU (clusterin)
- TOB1 (transducer of ERBB2, 1)
- CFB (complement factor B)
- CSTA (cystatin A)
- TSC22D3 (TSC22 domain family member 3)
- LYZ (lysozyme)
- HSPB8 (heat shock protein family B (small) member 8)
- CEACAM6 (CEA cell adhesion molecule 6)
- CST3 (cystatin C)
- ALDH2 (aldehyde dehydrogenase 2 family member)
- SCGB2A1 (secretoglobin family 2A member 1)
- CFD (complement factor D)
- SGK1 (serum/glucocorticoid regulated kinase 1)
- MAN2B1 (mannosidase alpha class 2B member 1)
- SERPINF1 (serpin family F member 1)
- SELENBP1 (selenium binding protein 1)

Decreased expression (18):
- ALDH1A3 (aldehyde dehydrogenase 1 family member A3)
- CCND1 (cyclin D1)
- CCT2 (chaperonin containing TCP1 subunit 2)
- CD44 (CD44 molecule (IN blood group))
- CSGALNACT1 (chondroitin sulfate N-acetylgalactosaminyltransferase 1)
- DUSP4 (dual specificity phosphatase 4)
- EIF5 (eukaryotic translation initiation factor 5)
- EIF5A (eukaryotic translation initiation factor 5A)
- ENO1 (enolase 1)
- FOSL1 (FOS like 1, AP-1 transcription factor subunit)
- HACD3 (3-hydroxyacyl-CoA dehydratase 3)
- LDHB (lactate dehydrogenase B)
- MAFF (MAF bZIP transcription factor F)
- MGP (matrix Gla protein)
- NFIB (nuclear factor I B)
- PHLDA2 (pleckstrin homology like domain family A member 2)
- RBM3 (RNA binding motif protein 3)
- TOMM20 (translocase of outer mitochondrial membrane 20)

Gene set: BRD-K85606544_neratinib_BT20_24_h_0.04_um
